Organism: Homo sapiens
Source: Harmonizome dataset Tahoe Therapeutics Tahoe 100M Perturbation Atlas
Set type: drug perturbation
Association: gene-drug perturbation associations by differential expression of gene following drug perturbation
Measurement: gene expression by RNA-seq

Increased expression (100):
FTH1, B2M, LOC102724023, DSPP, LMO7, FTL, TMC5, HSP90AA1, EZR, RNF213, MACC1, LCN2, TIPARP, MYOF, ADGRF1, PTPRK, CLDN4, PPP1R15A, MYH9, SYNE2, TXNIP, IFI6, HSP90AB1, GDA, NUPR1,
EIF1, DSTN, IFI27, TMEM45B, ATF5, TMSB4X, SRRM2, APOL1, KLF6, ATF4, SPTBN1, KRT17, SFTPA2, RPS12, SAMD9, MYH14, RPS3, CEACAM5, SP100, VEGFA, EIF2AK2, TJP1, SOX4, RUNX1, MUC13,
LURAP1L, PCBP2, GALNT5, RPL35A, RPS19, ALCAM, JUN, KLF5, EEF2, MX2, HDAC9, CTSB, KIF16B, NFE2L2, INPP4B, SET, CLMN, HNRNPA1, RPS2, MGAM2, UGCG, GULP1, AKAP9, NAALADL2, HLA-E,
MARCKS, IFITM3, PCSK5, NFE2L1, RPS8, RPS6, ATP8B1, MYZAP, DDX60, MYADM, MYL6, RHOB, SLFN5, RPS27, SCARB2, ATF3, ZKSCAN1, DNAJA1, RFX2, TMF1, ATP9A, MX1, DST, PCDH1, TCP11L2

Decreased expression (100):
GMDS, NPSR1, MAML2, CEMIP, HSPA5, FGFR2, GAPDH, EMP1, FLNB, HSD17B12, ANXA2, KRT8, BCL2L1, GPRC5A, CTNNB1, CEACAM6, SLC7A11, EHBP1, TNIK, ACTN4, SCD, AGR2, ATP1B1, ASPH, PRKCA,
ATF7IP2, KRT18, ANLN, FNDC3B, FAT1, S100A10, S100A6, HNRNPA2B1, TMEM123, CD55, CAPN8, ECT2, TNFRSF10B, SHB, IARS1, WWC1, ITGA6, VMP1, TMSB10, SLC6A14, BIRC6, RAB1A, PDIA4, RBM39, ITGA2,
ZFAND3, ANKRD10, PDIA3, YAP1, ABCC3, ANKRD11, HMGCS1, ACACA, GNAS, PTPN12, ITGB4, PTPRN2, KLHL29, DLG1, OSBPL3, FBXO11, ANO1, MED13, CD46, NF1, AGAP1, MECOM, TFRC, ACSL3, SULF2,
H1-0, TANC1, ASAP2, ATXN1, EIF4G3, ACSS2, CLTC, SMC4, UBASH3B, HSP90B1, COTL1, RAB7A, TAS2R14, CAMKMT, VCL, TMPRSS4, RPS24, CTBP2, DEK, EGR1, SLC2A1, ANKRD17, GLG1, NHSL1, TM4SF1

Gene list: RMC-6236_KATO III
RMC-6236 perturbation in KATO III cell line (Tahoe Therapeutics)
